# CPC013 ASC 24H-BRD-K48950795-10.0

Organism: Homo sapiens
Source: Enrichr library LINCS L1000 Chem Pert
Set type: genes differentially expressed after treatment with a drug or compound
Resource: https://clue.io/

Up-regulated or higher (25):
CREB1, TRIM13, KCTD12, COPS7B, CALM3, ATP6V1C1, BIN3-IT1, HIC2, TP53BP1, PTK2B, LEPR, DNPH1, NRG1, ARHGEF18, FAM120A, APIP, KCNK15, GAR1, NAXD, ID4, COPS8, DPT, CARMIL1, FOXO3, FGA

Down-regulated or lower (11):
ALDH6A1, ARPC2, BAZ2A, CENPC, DUSP4, GDI2, GPX3, JMJD6, KIRREL1, MAN2B1, MYO1F
